# CPC013 VCAP 6H-BRD-K83336168-10.0

Organism: Homo sapiens
Source: Enrichr library LINCS L1000 Chem Pert
Set type: genes differentially expressed after treatment with a drug or compound
Resource: https://clue.io/

Up-regulated or higher (26):
ADH5, ATP2C1, C1orf35, CASP1, CDC14B, CEP290, COL11A2, DICER1, FOXC2, HAVCR1, LAMC3, NFIB, NR0B1, NR0B2, PKLR, PLSCR2, PLSCR4, POU5F1P4, PTK2B, PVR, RASA1, RFX1, SLC29A1, SLC30A10, SLC38A7,
ZNF10

Down-regulated or lower (21):
- ACO2 (aconitase 2)
- ADO (2-aminoethanethiol dioxygenase)
- AGK (acylglycerol kinase)
- AIPL1 (AIP like 1 HSP90 co-chaperone)
- APOBEC3A (apolipoprotein B mRNA editing enzyme catalytic subunit 3A)
- ATP2C1 (ATPase secretory pathway Ca2+ transporting 1)
- CD6 (CD6 molecule)
- CENPN (centromere protein N)
- COCH (cochlin)
- DDO (D-aspartate oxidase)
- DOCK4 (dedicator of cytokinesis 4)
- DSCR4 (Down syndrome critical region 4)
- HSD17B12 (hydroxysteroid 17-beta dehydrogenase 12)
- IQGAP1 (IQ motif containing GTPase activating protein 1)
- MOG (myelin oligodendrocyte glycoprotein)
- P2RY13 (purinergic receptor P2Y13)
- PAX8 (paired box 8)
- POU3F2 (POU class 3 homeobox 2)
- PSMD2 (proteasome 26S subunit ubiquitin receptor, non-ATPase 2)
- RAI14 (retinoic acid induced 14)
- SMNDC1 (survival motor neuron domain containing 1)
